BRD-K91269812
Homo sapiens, Harmonizome dataset LINCS L1000 CMAP Chemical Perturbation Consensus Signatures

Set type: small molecule perturbation
Association: gene-small molecule associations by differential expression of gene following small molecule perturbation
Measurement: gene expression by L1000 assay

Increased expression (47):
- SLC35B1 (solute carrier family 35 member B1)
- NEB (nebulin)
- CDC42 (cell division cycle 42)
- CACNA1H (calcium voltage-gated channel subunit alpha1 H)
- PCDHA3 (protocadherin alpha 3)
- CA3 (carbonic anhydrase 3)
- MYOT (myotilin)
- MAGED2 (MAGE family member D2)
- TNS1 (tensin 1)
- TMPRSS15 (transmembrane serine protease 15)
- MYL11 (myosin light chain 11)
- CD40 (CD40 molecule)
- RSF1 (remodeling and spacing factor 1)
- AGR2 (anterior gradient 2, protein disulphide isomerase family member)
- IL10 (interleukin 10)
- AGPAT4 (1-acylglycerol-3-phosphate O-acyltransferase 4)
- ARL15 (ARF like GTPase 15)
- FEZF2 (FEZ family zinc finger 2)
- HSPA8 (heat shock protein family A (Hsp70) member 8)
- TRO (trophinin)
- KLHL1 (kelch like family member 1)
- LHX6 (LIM homeobox 6)
- KLK3 (kallikrein related peptidase 3)
- SMPX (small muscle protein X-linked)
- RARRES1 (retinoic acid receptor responder 1)
- HEXA-AS1 (HEXA antisense RNA 1)
- NKX3-1 (NK3 homeobox 1)
- CRHR1 (corticotropin releasing hormone receptor 1)
- ATP1B4 (ATPase Na+/K+ transporting family member beta 4)
- KLK5 (kallikrein related peptidase 5)
- ACP5 (acid phosphatase 5, tartrate resistant)
- MAST2 (microtubule associated serine/threonine kinase 2)
- DPY19L1P1 (DPY19L1 pseudogene 1)
- CNDP2 (carnosine dipeptidase 2)
- SEMA3D (semaphorin 3D)
- MID2 (midline 2)
- CREB3L2 (cAMP responsive element binding protein 3 like 2)
- SLC28A3 (solute carrier family 28 member 3)
- ANKRD40CL (ANKRD40 C-terminal like)
- NOS2 (nitric oxide synthase 2)
- DNAJC3 (DnaJ heat shock protein family (Hsp40) member C3)
- KLK2 (kallikrein related peptidase 2)
- MARK3 (microtubule affinity regulating kinase 3)
- CNGB1 (cyclic nucleotide gated channel subunit beta 1)
- COL4A6 (collagen type IV alpha 6 chain)
- ENTREP3 (endosomal transmembrane epsin interactor 3)
- HSD17B10 (hydroxysteroid 17-beta dehydrogenase 10)

Decreased expression (55):
STAT5B TOPBP1 NGRN ENOSF1 CXCR1 MAT2A PMM2 POLR1D METRN CCDC57 FRAT2 ENOPH1 ADGRE3 HMG20A YTHDF1 ETV7 CARMIL1 RUVBL1 PCCB CHRNA3 CCDC7 CSF2RB GPX4 NKIRAS2 SGSH
ZMAT3 CETN1 DENND5A CNTRL GCDH NAGLU ANK2 ADAM5 HEXA OR7E14P RNF208 HSPA1L SART3 TNFRSF10C DKK1 FAM184A ZBTB18 GRAP2 HBB PXDC1 MRPL46 DLEC1 SPINT3 MIR600HG SUCLG1
EN1 SERPINF2 REPIN1 CDC20 CCNA2
